Organism: Homo sapiens
Source: Harmonizome dataset Tahoe Therapeutics Tahoe 100M Perturbation Atlas
Set type: drug perturbation
Association: gene-drug perturbation associations by differential expression of gene following drug perturbation
Measurement: gene expression by RNA-seq

Increased expression (100):
- INTS6 (integrator complex subunit 6)
- ZSWIM6 (zinc finger SWIM-type containing 6)
- HSP90AA1 (heat shock protein 90 alpha family class A member 1)
- SLIT2 (slit guidance ligand 2)
- TLE4 (TLE family member 4, transcriptional corepressor)
- NAV2 (neuron navigator 2)
- POTEF (POTE ankyrin domain family member F)
- NALF1 (NALCN channel auxiliary factor 1)
- PDLIM5 (PDZ and LIM domain 5)
- ASPH (aspartate beta-hydroxylase)
- GBE1 (1,4-alpha-glucan branching enzyme 1)
- DST (dystonin)
- IMMP2L (inner mitochondrial membrane peptidase subunit 2)
- KTN1 (kinectin 1)
- LPP (LIM domain containing preferred translocation partner in lipoma)
- SMYD3 (SET and MYND domain containing 3)
- NEDD4L (NEDD4 like E3 ubiquitin protein ligase)
- HNRNPA2B1 (heterogeneous nuclear ribonucleoprotein A2/B1)
- HIVEP2 (HIVEP zinc finger 2)
- PHACTR1 (phosphatase and actin regulator 1)
- AKAP12 (A-kinase anchoring protein 12)
- UBAP2 (ubiquitin associated protein 2)
- HERC4 (HECT and RLD domain containing E3 ubiquitin protein ligase 4)
- EIF4G3 (eukaryotic translation initiation factor 4 gamma 3)
- PTPRG (protein tyrosine phosphatase receptor type G)
- RAD51B (RAD51 paralog B)
- ATXN1 (ataxin 1)
- ABL2 (ABL proto-oncogene 2, non-receptor tyrosine kinase)
- AEBP2 (AE binding protein 2)
- PRELID2 (PRELI domain containing 2)
- HSPH1 (heat shock protein family H (Hsp110) member 1)
- VCL (vinculin)
- FNIP1 (folliculin interacting protein 1)
- FHIT (fragile histidine triad diadenosine triphosphatase)
- PBX3 (PBX homeobox 3)
- RPS6 (ribosomal protein S6)
- MAP4K4 (mitogen-activated protein kinase kinase kinase kinase 4)
- PCLO (piccolo presynaptic cytomatrix protein)
- EGFR (epidermal growth factor receptor)
- SDK1 (sidekick cell adhesion molecule 1)
- DNAJA1 (DnaJ heat shock protein family (Hsp40) member A1)
- ADAM32 (ADAM metallopeptidase domain 32)
- N4BP2L2 (NEDD4 binding protein 2 like 2)
- CLIC4 (CLIC family member 4)
- EFNA5 (ephrin A5)
- PLOD2 (procollagen-lysine,2-oxoglutarate 5-dioxygenase 2)
- GOLGB1 (golgin B1)
- MBNL1 (muscleblind like splicing regulator 1)
- SMC4 (structural maintenance of chromosomes 4)
- RIGI (RNA sensor RIG-I)
- PTPRK (protein tyrosine phosphatase receptor type K)
- BRIP1 (BRCA1 interacting DNA helicase 1)
- DTNA (dystrobrevin alpha)
- SIPA1L1 (signal induced proliferation associated 1 like 1)
- PICALM (phosphatidylinositol binding clathrin assembly protein)
- GALNT18 (polypeptide N-acetylgalactosaminyltransferase 18)
- EXT1 (exostosin glycosyltransferase 1)
- KLF12 (KLF transcription factor 12)
- FER (FER tyrosine kinase)
- FN1 (fibronectin 1)
- DOCK5 (dedicator of cytokinesis 5)
- TIMP2 (TIMP metallopeptidase inhibitor 2)
- ZC3HAV1 (zinc finger CCCH-type containing, antiviral 1)
- HDAC9 (histone deacetylase 9)
- RSU1 (Ras suppressor protein 1)
- SH3RF1 (SH3 domain containing ring finger 1)
- NSMCE2 (NSE2 SUMO ligase component of SMC5/6 complex)
- STARD13 (StAR related lipid transfer domain containing 13)
- APLP2 (amyloid beta precursor like protein 2)
- NPM1 (nucleophosmin 1)
- SPOCK1 (SPARC (osteonectin), cwcv and kazal like domains proteoglycan 1)
- PPP6R3 (protein phosphatase 6 regulatory subunit 3)
- CMIP (c-Maf inducing protein)
- THSD4 (thrombospondin type 1 domain containing 4)
- SYNE2 (spectrin repeat containing nuclear envelope protein 2)
- NABP1 (nucleic acid binding protein 1)
- UBE2E2 (ubiquitin conjugating enzyme E2 E2)
- SPTAN1 (spectrin alpha, non-erythrocytic 1)
- HSPD1 (heat shock protein family D (Hsp60) member 1)
- RGS7 (regulator of G protein signaling 7)
- NR6A1 (nuclear receptor subfamily 6 group A member 1)
- SAMD4A (sterile alpha motif domain containing 4A)
- AGAP1 (ArfGAP with GTPase domain, ankyrin repeat and PH domain 1)
- CUX1 (cut like homeobox 1)
- MT2A (metallothionein 2A)
- RASAL2 (RAS protein activator like 2)
- BAZ1A (bromodomain adjacent to zinc finger domain 1A)
- SLC38A2 (solute carrier family 38 member 2)
- WWOX (WW domain containing oxidoreductase)
- BPTF (bromodomain PHD finger transcription factor)
- ABTB2 (ankyrin repeat and BTB domain containing 2)
- EXOC4 (exocyst complex component 4)
- RUNX1 (RUNX family transcription factor 1)
- SETX (senataxin)
- ZNF638 (zinc finger protein 638)
- CORO1C (coronin 1C)
- FARP1 (FERM, ARH/RhoGEF and pleckstrin domain protein 1)
- TEAD1 (TEA domain transcription factor 1)
- ZNF804A (zinc finger protein 804A)
- ZCCHC7 (zinc finger CCHC-type containing 7)

Decreased expression (100):
- SERPINE1 (serpin family E member 1)
- HLA-B (major histocompatibility complex, class I, B)
- NAMPT (nicotinamide phosphoribosyltransferase)
- GAPDH (glyceraldehyde-3-phosphate dehydrogenase)
- HSPA5 (heat shock protein family A (Hsp70) member 5)
- ATP13A3 (ATPase 13A3)
- FTH1 (ferritin heavy chain 1)
- KLF7 (KLF transcription factor 7)
- SLC12A8 (solute carrier family 12 member 8)
- UGCG (UDP-glucose ceramide glucosyltransferase)
- TXNRD1 (thioredoxin reductase 1)
- HLA-C (major histocompatibility complex, class I, C)
- CD44 (CD44 molecule (IN blood group))
- PHLDB2 (pleckstrin homology like domain family B member 2)
- OSMR (oncostatin M receptor)
- LOC112694756 (uncharaterized LOC112694756)
- F3 (coagulation factor III, tissue factor)
- SEC61A1 (SEC61 translocon subunit alpha 1)
- ABCA1 (ATP binding cassette subfamily A member 1)
- ANXA2 (annexin A2)
- HIF1A (hypoxia inducible factor 1 subunit alpha)
- TMSB4X (thymosin beta 4 X-linked)
- SOD2 (superoxide dismutase 2)
- TUBB (tubulin beta class I)
- ANKRD10 (ankyrin repeat domain 10)
- HLA-A (major histocompatibility complex, class I, A)
- ADM (adrenomedullin)
- FLNB (filamin B)
- NDRG1 (N-myc downstream regulated 1)
- ELL2 (elongation factor for RNA polymerase II 2)
- CXCL8 (C-X-C motif chemokine ligand 8)
- ZNF841 (zinc finger protein 841)
- ARFGEF2 (ARF guanine nucleotide exchange factor 2)
- HLA-E (major histocompatibility complex, class I, E)
- B4GALT5 (beta-1,4-galactosyltransferase 5)
- TMEM41B (transmembrane protein 41B)
- PGK1 (phosphoglycerate kinase 1)
- ARF4 (ARF GTPase 4)
- CALR (calreticulin)
- PPME1 (protein phosphatase methylesterase 1)
- ZEB2 (zinc finger E-box binding homeobox 2)
- CTSD (cathepsin D)
- ARL6IP1 (ARL6 interacting reticulophagy regulator 1)
- POSTN (periostin)
- NUP58 (nucleoporin 58)
- UBE2V1 (ubiquitin conjugating enzyme E2 V1)
- NFKBIZ (NFKB inhibitor zeta)
- RAD21 (RAD21 cohesin complex component)
- MARCHF6 (membrane associated ring-CH-type finger 6)
- TGFB2 (transforming growth factor beta 2)
- AFAP1 (actin filament associated protein 1)
- GLIS3 (GLIS family zinc finger 3)
- SCD (stearoyl-CoA desaturase)
- RLF (RLF zinc finger)
- DAB2 (DAB adaptor protein 2)
- LDHA (lactate dehydrogenase A)
- ITGB1 (integrin subunit beta 1)
- ZFR (zinc finger RNA binding protein)
- ENO1 (enolase 1)
- ETS1 (ETS proto-oncogene 1, transcription factor)
- TRAM2 (translocation associated membrane protein 2)
- PIK3C2A (phosphatidylinositol-4-phosphate 3-kinase catalytic subunit type 2 alpha)
- CSE1L (chromosome segregation 1 like)
- BHLHE40 (basic helix-loop-helix family member e40)
- GNAS (GNAS complex locus)
- ARPC2 (actin related protein 2/3 complex subunit 2)
- NPEPPS (aminopeptidase puromycin sensitive)
- RHOBTB3 (Rho related BTB domain containing 3)
- PLCB4 (phospholipase C beta 4)
- SEC22B (SEC22 homolog B, vesicle trafficking protein)
- MYLK (myosin light chain kinase)
- UBC (ubiquitin C)
- PRRC2B (proline rich coiled-coil 2B)
- PTPRF (protein tyrosine phosphatase receptor type F)
- HSP90B1 (heat shock protein 90 beta family member 1)
- DENND4C (DENN domain containing 4C)
- LAMP1 (lysosome associated membrane protein 1)
- TPD52 (tumor protein D52)
- FSTL1 (follistatin like 1)
- CALU (calumenin)
- COL5A1 (collagen type V alpha 1 chain)
- KIAA1958 (KIAA1958)
- S100A6 (S100 calcium binding protein A6)
- BZW1 (basic leucine zipper and W2 domains 1)
- STK4 (serine/threonine kinase 4)
- LMAN1 (lectin, mannose binding 1)
- DRAM1 (DNA damage regulated autophagy modulator 1)
- P4HB (prolyl 4-hydroxylase subunit beta)
- SENP5 (SUMO specific peptidase 5)
- RAB6A (RAB6A, member RAS oncogene family)
- GOLT1B (golgi transport 1B)
- FLNA (filamin A)
- SLC25A36 (solute carrier family 25 member 36)
- ITGA3 (integrin subunit alpha 3)
- MAP4K5 (mitogen-activated protein kinase kinase kinase kinase 5)
- DLG1 (discs large MAGUK scaffold protein 1)
- NUP153 (nucleoporin 153)
- ZMYND8 (zinc finger MYND-type containing 8)
- TPI1 (triosephosphate isomerase 1)
- CCBE1 (collagen and calcium binding EGF domains 1)

Gene set: Berberine (chloride hydrate)_J82
Berberine (chloride hydrate) perturbation in J82 cell line (Tahoe Therapeutics)
